Gene set: Liver RNA M23 Module (Darkturquoise) PMID26900923
Species: Mus musculus
Database: Enrichr library HDSigDB Mouse 2021
Study: PMID:26900923
Set type: gene signatures collected for Huntington's disease research
Resource: https://www.hdinhd.org/

Genes (477):
Stx3, Acsl4, Sgsm3, Copb1, Bud23, Sec11c, Stat2, Ran, Arf1, Maged1, Eif4h, Cdk2ap2, Sec24c, Cnpy4, Magt1, Hyou1, Papss1, Armc6, Tm9sf1, Mcfd2, Snd1, Prepl, Nutf2, Eef2kmt, Mocs2,
Calm1, Psmd13, Pik3r3, Cops3, Bco1, Mindy3, Nucb2, Gltpd2, Ces4a, Copb2, Ikbke, Nop16, Tmed10, Trpc4ap, Triap1, Ccnd3, Utp6, Tmem214, Abce1, Dusp14, Arf4, Klhdc4, Psmc5, Tfrc, Zfand2a,
Tubb4b, Srp19, Calu, Sugp2, Rpn2, Psmc6, Bsg, Pdia3, Nr2c2ap, Ptges, Bpnt1, Fam187b, Usp48, Clptm1l, Sec23b, Dexi, Ercc3, Psme3, Tmed3, Ube2n, Armc5, Cmc2, Nans, Cct7, Bpgm,
Actb, Hapln4, Celsr1, Gosr2, Sec63, Trmu, Guca1b, Prrc1, Bet1, Hspa5, Qrsl1, Ccdc25, Mcts2, Rab1a, Dynll1, Tuba1c, Dpagt1, Ufm1, Frmd8, Hspd1, Gmppb, Exosc2, Yipf2, Uxs1, Sec13,
Cct5, Med19, Apom, Dhx29, Rexo2, Manf, Borcs5, Ganab, Odc1, Afg1l, Ccdc149, Hspa13, Rps19bp1, Cnpy3, Ncoa5, Nek6, Med29, Fkbp11, Nubp2, Qpctl, Dpy19l1, P3h1, Slc39a7, Edem1, Hdhd3,
Yipf5, Tfg, Cad, Mybbp1a, Nsun2, Creb3, Grhpr, Pard6a, Dapk3, Grin3b, Dnm1l, Rrbp1, Ccl25, Eif2b5, Bop1, Psma1, Stip1, Ufl1, Hdlbp, Mfsd6, Wfs1, Jpt2, Ssr1, Asb13, Ubqln1,
Cct2, Mrps23, Kcnc3, Ppib, Nubp1, Drg2, Tmed9, Baat, Ptrhd1, Usp14, Gmds, Lsr, Cdc34, Kat2a, Habp4, Secisbp2, Snf8, Uba5, Ifi35, Gpd1, Amigo3, Trpc2, Dalrd3, Pdia4, Rad23b,
Traf3, Rabepk, Scamp3, Ssb, Slc18a1, Eif2s1, Pno1, Pdia6, Slc17a9, Derl1, Zdhhc3, Ints2, Eif2b3, Yipf6, Copa, Rpf2, Pih1d2, Tank, Eif3c, Stt3b, Cltc, Ltv1, Mto1, Slc35b4, Cmas,
Ints11, Zfr, Selenos, Mthfd2, Hspa4, Clba1, Psmc4, Rfng, Sdf2l1, Rnf7, Hsp90b1, Aip, Bub3, Txndc5, Tpd52, Fkbp1a, Hspe1-rs1, Higd1a, Skp2, Rint1, Saraf, Tirap, Scyl1, Polr2i, Ssu72,
Atat1, Psph, Zbtb5, Dnpep, Cdk5rap3, Ibtk, Rsad1, Srsf1, Ntn3, Atp6v0d1, Edem2, Psmc2, Ccdc167, Eif3d, Pdf, Slc33a1, Aars2, Creld2, Cops4, Derl3, Ddx49, Timm22, Dap, Mogs, Sec24d,
Cog6, Ldha, Slc39a9, Gart, Wdr18, Foxred1, Taf1c, Cct6a, Spcs2, Slc35b1, Alg8, Klhl18, Gspt1, Surf4, Sf3b6, Ttll12, Homer1, Ccdc28b, Cox18, Lrrc41, Sec61a1, Tbc1d8b, Cstf2, Sel1l, Mrps18b,
Bud31, Poglut2, Cacfd1, Pcbp1, Gpr180, Psmd8, Lrp2, Dnajc3, Psmd4, Sec22b, Eif4g3, Fam184a, Mmaa, Kdelr2, Nkiras1, Ctr9, Psmc1, Nudcd2, Dcakd, Tmem125, Ptpa, Cpt2, Srp68, Alg14, Tbrg4,
Cct3, Gripap1, Atpaf2, Cacybp, Eif3l, Scfd1, Hspa4l, Mrps6, Gmppa, Ero1b, Slc35e1, Spcs3, H3c13, Hnrnph2, E2f6, Ddx39a, Gfpt1, Tram1, Hsp90ab1, Srprb, Rrp36, Nol6, Dnajb11, Chek1, Slc38a10,
Serp1, Ahsa1, Uggt1, Apba3, Letm1, Ncbp2, Hnrnpc, Hspb1, Pnpo, Zmat2, Tmt1b, Psmc3, Calr, Stt3a, Mon1a, Tubd1, Osbp, Hsp90aa1, Ssr2, Tepsin, Rnf121, Mmgt1, Ints3, Canx, Ecd,
Med27, Nme6, P4hb, Tbccd1, Psma3, Eif3b, Glyat, Pomgnt1, Dxo, Lrrc59, Lias, Ostc, Fen1, Gsr, Rpn1, Tmem37, Tbcb, Nudt5, Preb, Snx3, Eif4a3l1, Plpp5, Arcn1, Cfap298, Atg13,
Pnn, Twnk, Tysnd1, Ube2g2, Tubg1, Ddx1, Itpa, Ftsj1, Nat10, Mettl16, Uchl3, Pgm3, Commd9, Arfgap3, Ubxn4, Plod1, Ssr3, Psmd14, Slc27a4, Mapk1ip1l, Nup62, Golga7, Ipo4, Cib1, Hikeshi,
Trabd, Unc45a, Dnajb2, Nup93, Scamp4, Fkbp4, Gpr137, Slc17a3, Ttc13, Mpi, Polr1e, Ap3d1, Ccdc91, Las1l, Guk1, Mlec, Eif3g, Erp29, Gorasp2, Vcp, Slc11a2, Tmem33, Ppid, Rbm8a2, Asph,
Gnl3l, Rbm28, Iba57, Psmd2, Sdhaf2, Srp72, Gopc, Mesd, Ttyh2, Psmd7, Snu13, Coq5, Pnpt1, Ddost, Mtmr4, Pdcl, Snx22, Slc39a11, Dnaja3, Ppcs, Desi2, Rraga, Fbxo22, Txndc9, Pdzk1,
Tuba4a, Rtp3, Thoc5, Abhd5, Tmem107, Thoc3, Ctnnb1, Hdgfl2, Slc13a3, Ufsp2, Dennd10, Uso1, Tmed7, Lman1, Pdss1, Atg4c, Eif4e, Morf4l2, Rnf187, Psmd1, Ppp1r8, Whr1, Pphln1, Mydgf, Spop,
Ift20, Jpt1
